Organism: Mus musculus
Source: Enrichr library HDSigDB Mouse 2021
Set type: gene signatures collected for Huntington's disease research
Resource: https://www.hdinhd.org/

Genes (1330):
Aanat, Abca4, Abhd14a, Abi3bp, Abra, Acadm, Acd, Ace, Acot13, Acta2, Acvr1b, Adamts6, Adcy6, Adgrl4, Adnp, Aff2, Agbl1, Agpat2, Aig1, Ajap1, Akap5, Akap9, Akirin2, Alas2, Alg11,
Alg3, Alk, Alkbh6, Alkbh7, Alms1, Angptl3, Ankdd1b, Ankef1, Ankib1, Ankrd12, Ankrd17, Ankrd29, Ankrd34b, Ankrd34c, Ano3, Antkmt, Anxa11, Anxa3, Aoc3, Apbb2, Apc, Apex2, Apoa1, Apoc1, Apoo,
Appl2, Aprt, Aqp1, Aqp6, Arfgef3, Arg2, Arglu1, Arhgap21, Arhgap6, Arhgef18, Arhgef33, Arid1a, Arid2, Arid5b, Arl10, Arl8b, Arpp21, Asap2, Ascc3, Ash1l, Asic3, Aste1, Asxl3, Atad2, Atad2b,
Atat1, Atf2, Atg10, Atg12, Atn1, Atp11c, Atxn2, Axin2, B3gnt5, B9d2, Bambi, Barhl2, Basp1, Baz1a, Baz2b, Bcl2l14, Bcl2l15, Bdkrb2, Bex1, Bgn, Bhlha15, Bicra, Bloc1s1, Bloc1s4, Bmi1,
Bmp2k, Bmp7, Bmpr2, Bmyc, Bnc2, Bola3, Bptf, Brca2, Bri3, Brwd3, Bsn, Btbd16, Btla, C1ql1, C2cd4d, C5ar1, C8g, Caap1, Cabyr, Cacna1f, Cacng3, Calb1, Calca, Cald1, Camk2n2,
Camk4, Caps2, Capzb, Card11, Card19, Carmil1, Cartpt, Cat, Catsperz, Cavin4, Cbfa2t3, Cbll1, Cbln3, Cbr1, Cbx7, Ccdc146, Ccdc15, Ccdc169, Ccdc171, Ccdc18, Ccdc182, Ccdc183, Ccdc28b, Ccdc3, Ccdc59,
Ccdc66, Ccdc74a, Ccer2, Cck, Ccl11, Ccnb1, Ccnd3, Ccnk, Ccr10, Ccser1, Cd180, Cd248, Cd300lf, Cd33, Cd68, Cd72, Cd74, Cd79a, Cdca4, Cdh12, Cdh15, Cdk12, Cdk2ap2, Cdk6, Cdkal1,
Cdkl5, Cdr1, Ceacam2, Cebpd, Cemip, Cenpf, Cenpu, Cenpv, Cenpx, Cep112, Cep162, Cep20, Cep290, Cep295nl, Cep350, Cep76, Cep85l, Cfap126, Cfap300, Cfap45, Cfap46, Cfap47, Cfap69, Cfp, Chchd10,
Chd7, Cherp, Chga, Chic1, Chn2, Chrnb1, Ciao2b, Cibar2, Cirbp, Cisd1, Cisd3, Ckap2l, Cldn4, Cldn8, Clec18a, Clec2l, Clock, Cltc, Cmtm5, Cmtm7, Cmya5, Cnksr2, Cnot3, Cnot4, Cnpy1,
Cntn5, Cntn6, Coch, Col18a1, Col28a1, Col8a1, Col8a2, Col9a3, Commd4, Comtd1, Cops9, Coq4, Corin, Coro1b, Coro6, Cox20, Cox5b, Cox6a1, Cox6c, Cox7a2, Cox7b, Cox7c, Cox8a, Cpa6, Cpb1,
Cpox, Cramp1, Crat, Crb2, Crb3, Creb3l1, Creb5, Crebbp, Creg1, Creld2, Crip3, Cript, Crls1, Crtam, Cryaa, Cryab, Cryba2, Csf3r, Csmd1, Csmd3, Csnk2a2ip, Csnk2b, Cst3, Ctnna3, Ctxn3,
Cuzd1, Cxcr2, Cyb5d1, Cybb, Cyp24a1, Cystm1, Dalrd3, Dap, Dcakd, Dcc, Dcdc2b, Dcdc2c, Dcst1, Dctd, Dctpp1, Dcxr, Ddi1, Ddt, Ddx21, Derl3, Dexi, Dgka, Dgkh, Dhrs3, Dhtkd1,
Diablo, Diaph3, Dkk1, Dlx3, Dlx6, Dmd, Dmrt3, Dmxl2, Dnah11, Dnajc24, Dnajc4, Dnm2, Dok1, Dok2, Dpagt1, Dpcd, Dpf1, Dpm3, Dpysl2, Dr1, Dst, Dtnb, Duoxa1, Dusp10, Dusp4,
Dynll1, Dynll2, Dynlrb1, Dzank1, Dzip1, E2f2, Ebf1, Echdc2, Eda2r, Edf1, Eef1akmt1, Efcab5, Efna2, Efs, Eif3k, Eif4ebp1, Eif4ebp2, Eif5b, Elavl4, Elk4, Elob, Elof1, Elp3, Emcn, Emx1,
Endog, Enpp2, Entr1, Ep300, Ep400, Epas1, Epb41l5, Epha6, Ephx4, Epsti1, Erbin, Erc1, Ercc1, Erfe, Ethe1, Eva1b, Evi2, Exoc4, Exoc6, Exph5, Ezhip, F2rl2, Fa2h, Fam107a, Fam120c,
Fam178b, Fam186a, Fam193a, Fam20a, Fam221b, Fam227b, Fam50a, Fam89b, Far2, Fas, Fat2, Fat3, Fat4, Fau, Fbrs, Fbrsl1, Fbxl19, Fbxl22, Fbxo17, Fbxo4, Fcer1g, Fcrl6, Fdx2, Fer, Fgd4,
Fgf10, Fgfr4, Fhl2, Fign, Filip1l, Fis1, Fkbp9, Fli1, Fmc1, Fn1, Foxc1, Foxd1, Foxf2, Foxj3, Foxo4, Fsbp, Fstl4, Fth1, Fus, Fut9, Fxyd2, Fxyd5, Fxyd7, Fyb2, Fzd3,
Fzd4, G6pc3, Gab3, Gabbr2, Gabra6, Gabrb1, Gabrd, Gabrg3, Gabrr2, Gadd45gip1, Gal, Gal3st1, Galnt10, Galntl6, Gamt, Gas1, Gas2l3, Gatad2b, Gchfr, Gcm1, Gcnt7, Gde1, Gdf10, Gfra2, Gfra4,
Gfy, Gigyf2, Gin1, Gins2, Gjb2, Gjb6, Glcci1, Gli2, Gli3, Glis3, Glrx5, Glt1d1, Gnai1, Gnai2, Gnas, Gnat1, Gnaz, Gng13, Gng3, Gng5, Golgb1, Golm2, Gp1bb, Gpatch4, Gpc6,
Gpr139, Gpr15, Gpr151, Gpr162, Gpr171, Gpr183, Gpr4, Gpr75, Gpr82, Gpr87, Gpr88, Gprin3, Gps2, Gpx3, Gpx6, Grik2, Grin2a, Grin2b, Grk1, Grn, Grp, Grpr, Gsdma2, Gstm2, Gstp1,
Gtf3a, Gucy1a2, Gypa, H2ac19, H2ac20, H2bc14, H2bc21, Hacd1, Hcfc1r1, Hcn1, Hdac9, Hecw1, Helz, Herpud2, Hes3, Hgs, Hhipl1, Hif1a, Hif3a, Hint1, Hipk2, Hivep3, Hlx, Hmgb1, Hmx2,
Hnf1b, Hoxb6, Hoxb7, Hp, Hpcal1, Hps6, Hrct1, Hs3st3a1, Hsd11b2, Hsd17b2, Hsd3b9, Hspa1l, Hspb1, Hspb6, Hspb7, Htr2a, Htr2b, Hus1b, Hydin, Hykk, Hypk, Id1, Idh3g, Idi2l, Idua,
Ier5l, Ifitm1, Ifitm10, Ifitm2, Ift20, Ift25, Ift43, Ift70a2, Igf2bp3, Igfbp7, Igflr1, Igsf9b, Il12a, Il16, Il17rd, Il18, Il18bp, Il2, Il20rb, Il2rg, Il36g, Imp3, Inka1, Ino80d, Insl5,
Iqcj, Iqck, Irf6, Irf9, Iscu, Itgbl1, Itm2b, Itpripl1, Jmjd1c, Jph2, Kansl1l, Kat2b, Kcna2, Kcng1, Kcnh5, Kcnh7, Kcnip3, Kcnj16, Kcnn2, Kctd14, Khdrbs3, Khnyn, Kif24, Klc3, Klf12,
Klf2, Klf3, Klf5, Klhl10, Klhl28, Klhl3, Klk8, Kmt2c, Kmt2e, Kmt5a, Krt28, Krt77, Krtcap2, Ktn1, Lama4, Lamp2, Lamtor3, Lamtor5, Lbhd1, Lca5l, Lcmt2, Lcp2, Lctl, Leng9, Leo1,
Letm2, Lin28a, Lin7a, Lix1l, Lnpep, Lpp, Lrba, Lrch3, Lrrc17, Lrrc18, Lrrc19, Lrrc36, Lrrc39, Lrrc7, Lrrc75a, Lrrc8c, Lrriq1, Lrtm1, Lsm1, Lsm2, Lsm7, Lst1, Ltbp1, Ltbp2, Lxn,
Ly6g6d, Ly6g6e, Lyrm1, Lysmd2, Mageb16, Mall, Malsu1, Mamdc4, Maml2, Mamld1, Man1b1, Map1b, Marchf11, Mark2, Mast4, Mbd5, Mcc, Mcmbp, Mcts2, Mdga2, Med21, Med26, Med29, Megf11, Meiosin,
Mest, Mettl21c, Mettl23, Mettl27, Mfap3, Mfap4, Mfsd2a, Mgmt, Mgp, Mical2, Mki67, Mlip, Mmaa, Mmachc, Mmp12, Mmp13, Mmrn1, Moap1, Mog, Morn2, Morn5, Mpc2, Mpp4, Mroh7, Mrpl30,
Mrpl34, Mrpl53, Mrpl54, Mrps15, Mrps2, Mrps24, Mrps6, Mrtfb, mt-Atp8, mt-Co2, mt-Cytb, mt-Nd2, mt-Nd4l, mt-Nd5, mt-Nd6, Mta1, Mthfs, Mtx1, Muc6, Mucl3, Mustn1, Mybpc1, Mybpc3, Myh11, Myh7,
Myl9, Mylk4, Myod1, Naa38, Naalad2, Naaladl2, Nab1, Nabp2, Nasp, Nav2, Nbeal1, Ncam1, Ncf1, Ncoa6, Ncor1, Ncor2, Ndnf, Ndst2, Ndst3, Ndst4, Ndufa12, Ndufa6, Ndufab1, Ndufaf2, Ndufaf3,
Ndufaf4, Ndufaf6, Ndufb7, Ndufb8, Ndufc1, Ndufs7, Ndufs8, Ndufv3, Neb, Nedd8, Nefh, Nefm, Neto2, Neurod1, Neurod2, Nexn, Nf1, Nfat5, Nfia, Nfix, Nfkbib, Nfkbid, Nid2, Nipbl, Nlgn1,
Nmrk1, Nop10, Npas2, Npas3, Npat, Npy, Npy5r, Nr2f1, Nr4a2, Nrg1, Nrg3, Nrk, Nrn1l, Nrxn1, Nrxn3, Nsg2, Nsmce4a, Nt5c, Nt5dc2, Ntm, Ntsr1, Ntsr2, Nudt21, Nufip2, Nup214,
Nup98, Nxpe2, Nxt1, Ocstamp, Ogn, Olfm1, Olfml2a, Olig2, Omd, Onecut1, Onecut2, Onecut3, Opn4, Oprd1, Oprm1, Optc, Orc6, Ormdl2, Oscar, Osmr, Otos, Ovol1, P4ha3, Pabpc1l, Pabpc5,
Pacc1, Paip2, Palmd, Pam, Papolb, Parp2, Pax5, Pax8, Pbdc1, Pcbd2, Pcbp3, Pcdh11x, Pcdha6, Pcdhb17, Pcdhb18, Pcdhb22, Pcdhb7, Pcdhga6, Pcdhga7, Pcdhgb1, Pcgf1, Pcgf6, Pclaf, Pclo, Pcm1,
Pcp2, Pcsk1n, Pdap1, Pdcd5, Pde3a, Pde5a, Pde6a, Pde6g, Pde6h, Pde8a, Pdgfa, Pdia4, Pds5a, Pdzd9, Penk, Pf4, Pfdn5, Pglyrp1, Phactr4, Phf14, Phf6, Phykpl, Pibf1, Pik3c2a, Pik3r5,
Pilrb2, Pitpnb, Pla2g5, Pla2r1, Plagl1, Plcb1, Pld6, Plec, Plekha5, Plekhn1, Plin4, Plpp3, Pmp22, Pms1, Pno1, Pnpla2, Pogz, Polq, Polr2a, Polr2c, Polr2i, Pom121, Pop7, Pou3f1, Pou3f2,
Pou3f4, Pou4f1, Pou5f1, Pou6f2, Pp2d1, Ppa2, Ppargc1b, Ppbp, Ppdpf, Ppfia2, Ppic, Ppie, Ppil6, Ppp1r17, Ppp1r1a, Ppp1r3b, Ppp1r3e, Ppp3r2, Prdm5, Prdm8, Prdm9, Prelid1, Prickle4, Prkdc, Proser1,
Proser3, Prpf40a, Prr15l, Prr36, Prrc2c, Prxl2a, Psma2, Psmc4, Psmg2, Psmg4, Ptchd1, Ptchd4, Ptgds, Ptges3, Ptgfrn, Ptn, Ptpn22, Ptprd, Ptprq, Ptrhd1, Purg, Pwp2, Pxk, Pyy, Qrich1,
Qser1, Qtrt2, R3hdm1, R3hdm2, Rab20, Rab27a, Rab4a, Rab5a, Rab5if, Rack1, Rad50, Rad52, Rad9b, Ralgapa1, Ramp2, Ranbp9, Raph1, Rapsn, Rara, Rarres2, Rasgef1b, Rasl10a, Rbis, Rbm33, Rbm38,
Rbm4, Rbm46, Rccd1, Rdh5, Reep6, Rere, Rev1, Rev3l, Rfx7, Rgcc, Rgs1, Rgs19, Rgs9bp, Rhobtb1, Rif1, Rims2, Rinl, Rnase1, Rnf111, Rnf180, Rorb, Rp1l1, Rp9, Rpgrip1, Rpl10a,
Rpl13, Rpl14, Rpl17, Rpl18a, Rpl19, Rpl21, Rpl27, Rpl27a, Rpl28, Rpl31, Rpl32, Rpl35rt, Rpl36, Rpl37rt, Rpl38, Rpl4, Rplp2-ps1, Rpp21, Rpp40, Rprd2, Rps19bp1, Rps20, Rps27l, Rps5, Rpusd1,
Rras, Rrbp1, Rtca, Rtl8a, Rtn4r, Rtp3, Rtraf, Runx1t1, Runx2, Rwdd1, S100a11, S100a8, Sack1d, Sag, Sap130, Sap25, Sass6, Satb2, Saxo4, Sbk3, Scamp3, Scand1, Scaper, Scg5, Scmh1,
Scml2, Scn2b, Sdcbp2, Sdf2l1, Sec11c, Sec14l4, Sec24a, Sec24b, Selenof, Selenom, Selenov, Selp, Selplg, Sema6a, Septin1, Septin10, Septin2, Serpina10, Serpina7, Setd2, Sf3b5, Sfr1, Sfrp5, Sft2d2, Sgcd,
Sh2d3c, Sh3bgrl3, Sh3rf3, Shank1, Shank2, Shc3, Shisal2b, Shq1, Slain1, Slamf7, Slc13a1, Slc13a5, Slc22a8, Slc26a1, Slc26a3, Slc27a6, Slc29a3, Slc2a9, Slc35a1, Slc35b1, Slc35g2, Slc37a2, Slc38a6, Slc45a3, Slc4a2,
Slc5a12, Slc8a1, Slitrk3, Slurp1, Smad4, Smap1, Smarca1, Smc3, Smpx, Smtn, Snai2, Snap91, Snapc3, Sncg, Sned1, Snrpg, Sntg1, Snx11, Snx3, Socs7, Sorbs2, Sox18, Sp2, Spa17, Spaca6,
Spag17, Spata33, Spata7, Spata9, Spdya, Spef2, Spint2, Spry4, Spta1, Srgap1, Srgn, Srm, Srpx, Srsf5, Ss18l2, Ssc5d, Sst, Sstr1, Stac3, Stag1, Stap2, Stard6, Stk3, Stk32a, Strn3,
Stx19, Suds3, Sult1a1, Svep1, Swt1, Sycp2, Syn1, Syn3, Syne1, Syne2, Syt10, Tacr1, Taf9, Tagln2, Tanc2, Taok1, Tas1r3, Tasl, Tbc1d19, Tbck, Tceal1, Tcf7, Tcp11l1, Tdrd9, Tekt4,
Tenm4, Tent2, Tet2, Tex47, Tfap2a, Tfg, Tg, Tgfa, Tgif2, Th, Thap7, Them4, Themis, Thoc7, Timm10, Timm8b, Tjp3, Tlcd3a, Tm2d1, Tm4sf20, Tm6sf2, Tma7, Tmed3, Tmem108, Tmem150a,
Tmem150b, Tmem158, Tmem160, Tmem258, Tmem35b, Tmem60, Tmem74, Tmem82, Tmprss11d, Tmprss15, Tmprss4, Tmsb10, Tnfsf13, Tnfsf18, Tnfsf9, Tns2, Tns4, Tomm6, Tox2, Tpgs1, Tpm2, Tra2a, Trex1, Trim40, Trim71,
Triobp, Trir, Trmt112, Trmt1l, Trnp1, Trpc6, Trpm1, Trpm6, Trpv3, Trpv4, Tspan18, Tsr3, Ttc9b, Ttn, Txlng, Tyms, Tzmp1, Uba52, Ubald1, Ubc, Ube2e1, Ube2i, Ubn2, Ubxn11, Uimc1,
Upf2, Upf3b, Uqcr10, Uqcrb, Uqcrq, Usf3, Ush1g, Ush2a, Usp2, Usp50, Uxs1, Uxt, Vat1, Vax2, Vcan, Vegfb, Vezf1, Vgll4, Vip, Vkorc1, Vmac, Vps13b, Vps25, Vps37a, Vsig8,
Vstm4, Wasl, Wbp1, Wdcp, Wdfy1, Wdr44, Wdr6, Wdr89, Wfdc1, Wfikkn1, Wfikkn2, Whamm, Wipf3, Wnt3a, Xkr4, Xkr6, Xkrx, Xpa, Xpnpep2, Yap1, Ybx3, Yif1b, Ykt6, Ylpm1, Ypel3,
Zbed6, Zbtb20, Zbtb6, Zbtb8b, Zc3h6, Zcrb1, Zdbf2, Zdhhc14, Zdhhc21, Zdhhc22, Zfand5, Zfand6, Zfhx3, Zfhx4, Zfp14, Zfp2, Zfp36l2, Zfp37, Zfp957, Zfr, Zgpat, Zgrf1, Zic5, Zkscan1, Zmat1,
Zmiz1, Znhit1, Znrf3, Zscan10, Zscan2

Gene list: Genes Changed In Pons Of YAC15Q Tg(hATXN3) Mice GSE117605
Study: GSE117605
